# CPC009 PC3 24H-BRD-K73567619-10.0

Organism: Homo sapiens
Source: Enrichr library LINCS L1000 Chem Pert
Set type: genes differentially expressed after treatment with a drug or compound
Resource: https://clue.io/

Up-regulated or higher (32):
- ACAA2 (acetyl-CoA acyltransferase 2)
- ADAM28 (ADAM metallopeptidase domain 28)
- ARHGEF17 (Rho guanine nucleotide exchange factor 17)
- ATP2B3 (ATPase plasma membrane Ca2+ transporting 3)
- BTF3P11 (basic transcription factor 3 pseudogene 11)
- CTDP1 (CTD phosphatase 1)
- DNMT1 (DNA methyltransferase 1)
- DTNA (dystrobrevin alpha)
- HAVCR1 (hepatitis A virus cellular receptor 1)
- HSPG2 (heparan sulfate proteoglycan 2)
- IFT81 (intraflagellar transport 81)
- INTS9 (integrator complex subunit 9)
- IREB2 (iron responsive element binding protein 2)
- IRF1 (interferon regulatory factor 1)
- KDELR2 (KDEL endoplasmic reticulum protein retention receptor 2)
- KIF18B (kinesin family member 18B)
- NPEPL1 (aminopeptidase like 1)
- NR4A2 (nuclear receptor subfamily 4 group A member 2)
- NRXN2 (neurexin 2)
- OGFOD1 (2-oxoglutarate and iron dependent oxygenase domain containing 1)
- POU4F2 (POU class 4 homeobox 2)
- PTMA (prothymosin alpha)
- REEP4 (receptor accessory protein 4)
- SFRP1 (secreted frizzled related protein 1)
- SOX11 (SRY-box transcription factor 11)
- TBC1D1 (TBC1 domain family member 1)
- TCF12 (transcription factor 12)
- TCTN1 (tectonic family member 1)
- WASHC3 (WASH complex subunit 3)
- XK (X-linked Kx blood group antigen, Kell and VPS13A binding protein)
- ZNF329 (zinc finger protein 329)
- ZNF821 (zinc finger protein 821)

Down-regulated or lower (16):
- ARHGAP25 (Rho GTPase activating protein 25)
- NTRK2 (neurotrophic receptor tyrosine kinase 2)
- ASGR2 (asialoglycoprotein receptor 2)
- BRCA2 (BRCA2 DNA repair associated)
- APOC4 (apolipoprotein C4)
- BMP2K (BMP2 inducible kinase)
- CHD7 (chromodomain helicase DNA binding protein 7)
- IL13RA1 (interleukin 13 receptor subunit alpha 1)
- SLC25A16 (solute carrier family 25 member 16)
- VIPAS39 (VPS33B interacting protein, apical-basolateral polarity regulator, spe-39 homolog)
- ABHD2 (abhydrolase domain containing 2, acylglycerol lipase)
- CCL5 (C-C motif chemokine ligand 5)
- DDX17 (DEAD-box helicase 17)
- ASAP3 (ArfGAP with SH3 domain, ankyrin repeat and PH domain 3)
- EHMT1 (euchromatic histone lysine methyltransferase 1)
- RAB27A (RAB27A, member RAS oncogene family)
